Organism: Homo sapiens
Source: Harmonizome dataset LINCS L1000 CMAP Chemical Perturbation Consensus Signatures
Set type: small molecule perturbation
Association: gene-small molecule associations by differential expression of gene following small molecule perturbation
Measurement: gene expression by L1000 assay

Increased expression (4):
- LMAN1L (lectin, mannose binding 1 like)
- RELB (RELB proto-oncogene, NF-kB subunit)
- SERPINI2 (serpin family I member 2)
- STUB1 (STIP1 homology and U-box containing protein 1)

Decreased expression (3):
- RBM34 (RNA binding motif protein 34)
- TOMM20 (translocase of outer mitochondrial membrane 20)
- SLC6A8 (solute carrier family 6 member 8)

Gene set: fipexide
